Gene list: LJP006 MCF7 24H-saracatinib-10
Species: Homo sapiens
Database: Enrichr library LINCS L1000 Chem Pert
Set type: genes differentially expressed after treatment with a drug or compound
Resource: https://clue.io/

Up-regulated or higher (62):
SYT1, CD46, DKK1, THAP11, AKR1C1, NEU1, IDI1, ASAH1, TLE1, LPIN1, IGLJ3, PHYH, ALDOC, TMT1A, NUCB2, AKR1C3, SELENOP, CHGB, NR3C1, RPL37A, RGS1, MEIS1, NTS, RPS11, ALDH2,
CLGN, HMGCS1, CXCR4, TM4SF1, LSS, VAT1, MVP, CES1, SQLE, FDFT1, GUSBP11, LAMA3, INSIG1, TBL1X, TFPI, GRB10, COCH, PRDX2, ADA2, FAM117A, ROBO1, FADS1, AKR1C2, LDLR, SFN,
STC1, H2BC8, RAP1GAP, TFPI2, MSMO1, QPRT, FDPS, GM2A, BTG1, CDH1, GPX3, HMGCR

Down-regulated or lower (37):
CCT2, RRM2, FABP5, ID2, EGR1, HHEX, COL15A1, ARAP2, MYLK, PRKCD, CD320, MMP9, ASPN, RANBP1, P3H2, MLLT11, MCM2, RAB31, SCARB1, H4C3, CCND2, NID2, CST7, ADRB2, PMP22,
LOXL1, ITM2A, CCNE2, GPRC5A, UGDH, SMAD3, ODC1, INPP4B, EIF5A, SLC16A1, HIRA, MYC
